# THRB DOMNEG MOUSE GSE3067 CREEDSID GENE 2435 UP

Organism: Mus musculus (genes given as human orthologs)
Source: ChEA3 benchmark signatures
Content: genes that go up after a single transcription factor is knocked out, knocked down or overexpressed (GEO study)

Genes (225):
MYOZ2, ATF4, NDUFB11, ACADSB, NDUFA6, TMEM176B, UBE2E3, SRSF5, RPS26, POLR2I, UQCR11, MORF4L1, COX8BP, FAU, SFR1, IER3, SERPING1, BNIP3, RPL35, PRPF19, NDUFS3, PTGR3, COX4I1, IGFBP3, DEK,
PHLDA1, ZFP36, CHCHD2, MYH7, MCL1, EHD4, SKP1, NPPB, BAG3, TMEM259, MGST3, ICAM1, BEX1, CXCL1, RPL24, TNFRSF12A, XIST, IDH3B, GPX3, NUDT3, HSPA1A, WASF2, RPS9, CYC1, MPC1,
DSTN, TWF2, NDUFS8, RPLP1, PPIA, VAMP8, RASL11B, COX6A1, SNX17, RPL14, GDPD3, LSM3, MYL9, GVINP1, PACSIN2, GSTP1, PRG4, RPL22L1, OBSCN, SOCS3, RPL34, ZFP36L1, DDX5, RPS17, RPL36,
RPL26, RPS21, RPL38, MYOM1, RPL32, DCN, VDAC2, CST3, XIRP1, NSFL1C, RPS15A, METTL9, RPLP2, CNKSR3, PCBP1, EMC3, ACTA2, DPT, NFKBIA, DDX3X, ASB11, PTMA, PLEKHB2, RPL17, AKAP12,
CISH, ATP5F1E, OGN, NEXN, LMOD2, VIM, HNRNPK, H1-2, C3, RPL13, S100A6, RPL9, SEPTIN7, TENT5A, PDCD5, PIGP, SOX4, RPL7A, CTBP1, RPS23, PKP2, NME2, SMPX, ATF1, IFITM3,
APOBEC2, RPL19, CYTL1, FGL2, ECH1, CSRP3, AKR1A1, PLAGL1, RPL3, RPS27A, GSN, EGR1, MYL4, MYL7, SNRNP27, PARM1, ACKR3, NDUFS1, ENO3, KLHDC1, RPS5, RPL37A, PICALM, TMEM182, NACA,
PGK1, EEF1A1, CAPNS1, ATP5PF, COX14, RPL18A, CXCL2, SPARCL1, RETREG1, TMBIM1, TMA7, CHCHD1, ABCC9, MYZAP, RAB11FIP5, CD81, DMAC1, RPL7, EFHD2, SMDT1, RABAC1, NDUFA1, CIRBP, PERP, RBM3,
H4C3, KLHL9, CCN1, CCN2, MYOM2, IGFBP4, RPL35A, RPS7, CEBPD, EIF4A2, GJA1, MGP, PSMA2, SDHD, RPL10, HSPA1B, RPL23A, NPPA, APOO, TMEM223, SLC38A2, RBM20, TUBA1B, RPS14, CHMP5,
LUM, RPL27A, GPX1, VWF, SLN, MAP1LC3A, LDHA, IFITM2, FBXO21, PRDX2, DPYSL2, NNT, PSMB6, TNNC1, RPL10A, PAH, DKK3, HINT1, ALDH6A1, CORIN, BGN, BTG2, CLU, SORD, SELENOP
